Organism: Homo sapiens
Source: Harmonizome dataset Tahoe Therapeutics Tahoe 100M Perturbation Atlas
Set type: drug perturbation
Association: gene-drug perturbation associations by differential expression of gene following drug perturbation
Measurement: gene expression by RNA-seq

Increased expression (100):
FTH1, MYH9, SPTBN1, SOD2, EXT1, ASPH, EEF2, PLEC, HSP90AB1, PDLIM5, FNDC3B, PALM2AKAP2, CRIM1, VCAM1, ICAM1, SMAD3, HSPA5, APP, HIVEP2, FLNA, SEPTIN9, ABTB2, YWHAZ, KYNU, JAK1,
HNRNPA2B1, NRIP1, ZSWIM6, SUCO, PDIA4, CXCL8, FAT1, SHB, PPP1R15A, NAV2, AHNAK, NPM1, TLE4, PLOD2, TNIP1, B4GALT1, DOCK5, NRP2, NFE2L2, MYOF, INTS6, MBNL2, COG5, MDM2, MACF1,
ANKRD33B, CTBP2, SLC7A11, SPAG9, CRY1, ARIH1, NAMPT, BZW1, CLTC, ATP1B1, RABGEF1, TGM2, COPA, RAD23B, SPTAN1, TMED2, VPS13B, SAMD4A, PALLD, CREB5, RLIM, NEDD4, AFF1, TUT7, ATP2B1,
MBNL1, DNAJC3, PPP1R15B, GDI2, TUFT1, ARL6IP1, COPB1, COL4A2, UBQLN1, CHD1, ANXA2, TNFRSF10B, DSCAM, SEC24D, ATF3, FHL2, PTPRJ, EIF4A2, HDLBP, MSN, MYO1E, HUWE1, SEMA4A, ZFAND3, ARRDC3

Decreased expression (100):
- IGFBP3 (insulin like growth factor binding protein 3)
- TMSB10 (thymosin beta 10)
- VIM (vimentin)
- FRMD4A (FERM domain containing 4A)
- SPARC (secreted protein acidic and cysteine rich)
- FTL (ferritin light chain)
- SCD (stearoyl-CoA desaturase)
- B2M (beta-2-microglobulin)
- HLA-B (major histocompatibility complex, class I, B)
- CP (ceruloplasmin)
- RPS6 (ribosomal protein S6)
- RPL35A (ribosomal protein L35a)
- MT2A (metallothionein 2A)
- NDRG1 (N-myc downstream regulated 1)
- RPL23 (ribosomal protein L23)
- PTMA (prothymosin alpha)
- HSPB1 (heat shock protein family B (small) member 1)
- ZFP36L1 (ZFP36 like 1 zinc finger CCCH-type)
- RPS19 (ribosomal protein S19)
- PFN1 (profilin 1)
- CTSD (cathepsin D)
- RPS8 (ribosomal protein S8)
- RPL34 (ribosomal protein L34)
- TPT1 (tumor protein, translationally-controlled 1)
- RPL31 (ribosomal protein L31)
- EIF1 (eukaryotic translation initiation factor 1)
- RPLP2 (ribosomal protein lateral stalk subunit P2)
- RPL28 (ribosomal protein L28)
- RPS21 (ribosomal protein S21)
- TPM1 (tropomyosin 1)
- RPLP1 (ribosomal protein lateral stalk subunit P1)
- ARL4C (ARF like GTPase 4C)
- S100A11 (S100 calcium binding protein A11)
- PLIN2 (perilipin 2)
- ZMYND8 (zinc finger MYND-type containing 8)
- RPL37A (ribosomal protein L37a)
- ZC3HAV1 (zinc finger CCCH-type containing, antiviral 1)
- IFI27 (interferon alpha inducible protein 27)
- ABCA1 (ATP binding cassette subfamily A member 1)
- RPS13 (ribosomal protein S13)
- MGST1 (microsomal glutathione S-transferase 1)
- RPS24 (ribosomal protein S24)
- S100A6 (S100 calcium binding protein A6)
- MRPS6 (mitochondrial ribosomal protein S6)
- IFITM3 (interferon induced transmembrane protein 3)
- RPS14 (ribosomal protein S14)
- APOL1 (apolipoprotein L1)
- TANC2 (tetratricopeptide repeat, ankyrin repeat and coiled-coil containing 2)
- IFI6 (interferon alpha inducible protein 6)
- POTEF (POTE ankyrin domain family member F)
- RTN4 (reticulon 4)
- SERF2 (small EDRK-rich factor 2)
- HSP90B1 (heat shock protein 90 beta family member 1)
- MTDH (metadherin)
- HLA-A (major histocompatibility complex, class I, A)
- UBE2D2 (ubiquitin conjugating enzyme E2 D2)
- CBX3 (chromobox 3)
- ANXA4 (annexin A4)
- RPL36 (ribosomal protein L36)
- GAPDH (glyceraldehyde-3-phosphate dehydrogenase)
- RPL36A (ribosomal protein L36a)
- OXR1 (oxidation resistance 1)
- CHCHD2 (coiled-coil-helix-coiled-coil-helix domain containing 2)
- LY6E (lymphocyte antigen 6 family member E)
- TSHZ2 (teashirt zinc finger homeobox 2)
- CKAP4 (cytoskeleton associated protein 4)
- PPIG (peptidylprolyl isomerase G)
- RPS27 (ribosomal protein S27)
- P4HB (prolyl 4-hydroxylase subunit beta)
- BNC2 (basonuclin zinc finger protein 2)
- RPL8 (ribosomal protein L8)
- EIF5B (eukaryotic translation initiation factor 5B)
- COX4I1 (cytochrome c oxidase subunit 4I1)
- UGCG (UDP-glucose ceramide glucosyltransferase)
- RPS27A (ribosomal protein S27a)
- CYBA (cytochrome b-245 alpha chain)
- RPL26 (ribosomal protein L26)
- IFITM1 (interferon induced transmembrane protein 1)
- PPIB (peptidylprolyl isomerase B)
- KPNB1 (karyopherin subunit beta 1)
- CXXC1 (CXXC finger protein 1)
- RPL35 (ribosomal protein L35)
- LGALS1 (galectin 1)
- ACTG1 (actin gamma 1)
- UQCRB (ubiquinol-cytochrome c reductase binding protein)
- RPS11 (ribosomal protein S11)
- CD63 (CD63 molecule)
- RPS23 (ribosomal protein S23)
- RPS29 (ribosomal protein S29)
- PDIA3 (protein disulfide isomerase family A member 3)
- RPL9 (ribosomal protein L9)
- MYADM (myeloid associated differentiation marker)
- NUCKS1 (nuclear casein kinase and cyclin dependent kinase substrate 1)
- CCL2 (C-C motif chemokine ligand 2)
- RPL37 (ribosomal protein L37)
- TPM4 (tropomyosin 4)
- PKM (pyruvate kinase M1/2)
- RPL27 (ribosomal protein L27)
- CA12 (carbonic anhydrase 12)
- CD82 (CD82 molecule)

Gene list: Oleic acid_A498
Oleic acid perturbation in A498 cell line (Tahoe Therapeutics)
